Gene set: CPC004 HA1E 24H-amlodipine besylate-10.0
Species: Homo sapiens
Database: Enrichr library LINCS L1000 Chem Pert
Set type: genes differentially expressed after treatment with a drug or compound
Resource: https://clue.io/

Up-regulated or higher (53):
ACOX1, ALDH9A1, ALDOA, ALX3, ANXA11, APOE, ATP6V0E1, ATXN2L, BABAM2, BAX, BHLHE40, BLCAP, BTBD7, CACYBP, CASP6, CD24, CDC25B, CDK2, CDK4, CEP76, CHRDL1, CLEC1B, CNNM3, CS, DDR1,
DLEC1, DNAJC9, DTL, ELP4, FERMT2, FGFR2, FOXM1, FRS2, FSHR, FZD9, GHR, GNB5, GUCY1B2, GYS1, HUS1, ITGA2B, KCNJ12, KLHL9, OAS1, PMAIP1, PPIG, PTK2B, PTPRF, SMC1A, STK10,
TCTA, ZNF821, ZSWIM1

Down-regulated or lower (35):
- ABCG1 (ATP binding cassette subfamily G member 1)
- ACAA2 (acetyl-CoA acyltransferase 2)
- APOBEC3A (apolipoprotein B mRNA editing enzyme catalytic subunit 3A)
- ARID5B (AT-rich interaction domain 5B)
- ASIC2 (acid sensing ion channel subunit 2)
- COPZ1 (coat protein complex I subunit zeta 1)
- EDA2R (ectodysplasin A2 receptor)
- EI24 (EI24 autophagy associated transmembrane protein)
- GNAI3 (G protein subunit alpha i3)
- HTT (huntingtin)
- IL16 (interleukin 16)
- IL17RC (interleukin 17 receptor C)
- KCTD5 (potassium channel tetramerization domain containing 5)
- KLK13 (kallikrein related peptidase 13)
- LIMCH1 (LIM and calponin homology domains 1)
- MAU2 (MAU2 sister chromatid cohesion factor)
- NCKAP1 (NCK associated protein 1)
- NOLC1 (nucleolar and coiled-body phosphoprotein 1)
- NPEPL1 (aminopeptidase like 1)
- ODR4 (odr-4 GPCR localization factor homolog)
- PKLR (pyruvate kinase L/R)
- PLSCR2 (phospholipid scramblase 2)
- PPP1R3A (protein phosphatase 1 regulatory subunit 3A)
- REEP4 (receptor accessory protein 4)
- RETREG2 (reticulophagy regulator family member 2)
- RPA1 (replication protein A1)
- RREB1 (ras responsive element binding protein 1)
- SOX11 (SRY-box transcription factor 11)
- TAFAZZIN (tafazzin, phospholipid-lysophospholipid transacylase)
- TBC1D1 (TBC1 domain family member 1)
- TMEM109 (transmembrane protein 109)
- VCAN (versican)
- WNT7A (Wnt family member 7A)
- WSB2 (WD repeat and SOCS box containing 2)
- XBP1 (X-box binding protein 1)
